CPC014 VCAP 24H-BRD-U74615290-10.0
Homo sapiens, Enrichr library LINCS L1000 Chem Pert

Set type: genes differentially expressed after treatment with a drug or compound
Resource: https://clue.io/

Up-regulated or higher (33):
- ABCA4 (ATP binding cassette subfamily A member 4)
- AKT1 (AKT serine/threonine kinase 1)
- ATG2B (autophagy related 2B)
- ATP6V1D (ATPase H+ transporting V1 subunit D)
- AURKA (aurora kinase A)
- BZW1 (basic leucine zipper and W2 domains 1)
- CACNA1I (calcium voltage-gated channel subunit alpha1 I)
- CD7 (CD7 molecule)
- CHMP6 (charged multivesicular body protein 6)
- CNMD (chondromodulin)
- CRK (CRK proto-oncogene, adaptor protein)
- DNAJC9 (DnaJ heat shock protein family (Hsp40) member C9)
- EDA (ectodysplasin A)
- EED (embryonic ectoderm development)
- EHD1 (EH domain containing 1)
- ELP1 (elongator acetyltransferase complex subunit 1)
- ERG (ETS transcription factor ERG)
- FRS3 (fibroblast growth factor receptor substrate 3)
- GDI2 (GDP dissociation inhibitor 2)
- KCNJ12 (potassium inwardly rectifying channel subfamily J member 12)
- LDAH (lipid droplet associated hydrolase)
- LDHC (lactate dehydrogenase C)
- MRPL19 (mitochondrial ribosomal protein L19)
- MSH6 (mutS homolog 6)
- NALF2 (NALCN channel auxiliary factor 2)
- NIPSNAP1 (nipsnap homolog 1)
- PRKACA (protein kinase cAMP-activated catalytic subunit alpha)
- PRPF18 (pre-mRNA processing factor 18)
- SESN1 (sestrin 1)
- TENT4A (terminal nucleotidyltransferase 4A)
- VCAN (versican)
- ZSCAN12 (zinc finger and SCAN domain containing 12)
- ZSCAN16 (zinc finger and SCAN domain containing 16)

Down-regulated or lower (53):
ARID4B, CFH, ACTB, ADCY9, ADK, NPRL3, HTR5A, PPP1R37, CTTN, CCNA2, ITSN1, TRAPPC6A, ETV2, DLEC1, ITSN2, KRT5, ADCYAP1, CCHCR1, ZNF821, REEP5, PROS1, CYP1A2, ZNF83, CASP6, PYCR3,
CDC14B, DMRT1, BAZ2A, TOP2A, GMDS, ARHGEF12, FADS2, DMWD, CLU, SOS2, PKP3, FBXO24, GNAI2, CCDC144A, IRGQ, CD164, GPR161, RABL6, ADAP1, BMAL1, AREG, EPOR, CLDN15, KNG1, SPACA9,
LARP1, ABI2, ACSBG1
